Organism: Homo sapiens
Source: Enrichr library LINCS L1000 Chem Pert
Set type: genes differentially expressed after treatment with a drug or compound
Resource: https://clue.io/

Up-regulated or higher (62):
ESRRA, NRP2, EPB41L3, REEP5, CD207, ATP11A, INPP1, TSEN2, NOP16, FXYD7, EPB41L1, CFLAR, CERS4, CORIN, LRRC15, TRMT5, ACAT2, DPF2, GALNT1, METRN, LHCGR, CEP164, CCHCR1, ANKRD34C, LMF2,
TNFRSF11B, DNAH3, CCND3, AURKA, MELK, BCLAF1, HS6ST1, DBR1, TICAM1, DOCK6, FGF18, CACNA1C, NIPSNAP2, CLEC7A, COG7, OPLAH, RAI14, MRPS2, DTX3, GTF2H2B, RAB11B, AKR1C3, LDAH, CDK19, EBP,
MRPS16, XK, SMC1A, CIRBP, PIN1, TSPAN6, POLE2, DNAH17, ADSL, EIF5A, ERAL1, FSHB

Down-regulated or lower (43):
- DRD1 (dopamine receptor D1)
- KLHL26 (kelch like family member 26)
- PSORS1C2 (psoriasis susceptibility 1 candidate 2)
- DCUN1D4 (defective in cullin neddylation 1 domain containing 4)
- CHRNA5 (cholinergic receptor nicotinic alpha 5 subunit)
- BAG3 (BAG cochaperone 3)
- DTX2 (deltex E3 ubiquitin ligase 2)
- KIF15 (kinesin family member 15)
- GABRA6 (gamma-aminobutyric acid type A receptor subunit alpha6)
- RNF34 (ring finger protein 34)
- CDKN2D (cyclin dependent kinase inhibitor 2D)
- APEH (acylaminoacyl-peptide hydrolase)
- ALDH7A1 (aldehyde dehydrogenase 7 family member A1)
- KIAA0319L (KIAA0319 like)
- ZNF91 (zinc finger protein 91)
- CCL19 (C-C motif chemokine ligand 19)
- HNRNPH2 (heterogeneous nuclear ribonucleoprotein H2)
- SYNRG (synergin gamma)
- SPICE1 (spindle and centriole associated protein 1)
- PTMA (prothymosin alpha)
- ITPR2 (inositol 1,4,5-trisphosphate receptor type 2)
- ATP2B3 (ATPase plasma membrane Ca2+ transporting 3)
- APOF (apolipoprotein F)
- AVL9 (AVL9 cell migration associated)
- ABHD2 (abhydrolase domain containing 2, acylglycerol lipase)
- AKT1 (AKT serine/threonine kinase 1)
- NTRK2 (neurotrophic receptor tyrosine kinase 2)
- MVB12B (multivesicular body subunit 12B)
- SIGLEC8 (sialic acid binding Ig like lectin 8)
- PRCP (prolylcarboxypeptidase)
- NR3C1 (nuclear receptor subfamily 3 group C member 1)
- KLK3 (kallikrein related peptidase 3)
- LGI1 (leucine rich glioma inactivated 1)
- BTBD7 (BTB domain containing 7)
- IDUA (alpha-L-iduronidase)
- NRF1 (nuclear respiratory factor 1)
- BIRC3 (baculoviral IAP repeat containing 3)
- IL12A (interleukin 12A)
- PPP4C (protein phosphatase 4 catalytic subunit)
- CCL5 (C-C motif chemokine ligand 5)
- ZSCAN32 (zinc finger and SCAN domain containing 32)
- TGFB1 (transforming growth factor beta 1)
- AGRN (agrin)

Gene list: CPC006 SW620 6H-BRD-K79382620-11.1
